CRISPLD1
Homo sapiens, Harmonizome dataset LINCS L1000 CMAP CRISPR Knockout Consensus Signatures

Link: https://ncbi.nlm.nih.gov/gene/83690
Set type: gene perturbation
Association: gene-gene associations by differential expression of gene A following perturbation of gene B
Measurement: gene expression by L1000 assay

Increased expression (250):
LTF, RPS4Y1, S100A9, NEBL, S100P, FGFR3, CSTA, NR2F1, EIF1AY, LYZ, RNASE6, HBB, SSBP2, SPRED2, BIRC5, S100A8, RGCC, KDM5D, HBD, CA2, WDR7, DHRS3, DCXR, SRGN, HERPUD1,
MSMO1, C5AR1, C7, SPARC, ADD3, ITGAE, ALDOA, POLR2I, NRN1, AQP3, RARRES1, CLC, B3GNT1, ID4, MLF1, SORL1, IDH2, HOPX, ALOX5AP, BEX1, PLPBP, ID1, GCHFR, CXCL12, WNT5A,
FCER1A, CDKN2C, CETN2, SLPI, RPA3, CCNA2, CD52, ACAT2, DCK, LAPTM5, PGD, TMEM50B, NELL2, S100A12, GJA1, IMPA2, MYBL2, SLA, DAXX, SKIC8, LSM2, PLBD1, IFRD2, EIF4EBP1, NME4,
MAL, ARL3, ACTA2, ARRB2, MAP2K6, NQO2, BGN, TADA2A, RAPSN, DEFA4, ANOS1, LST1, HSD11B1, GPM6A, RNASE2, EIF3I, NT5DC2, THYN1, LCP1, ARID4A, DHCR24, MPO, ALDOC, PRKAR2B, LTBP1,
IFT52, SDC2, LMO2, RCAN1, HMGA1, COLEC11, TMSB15A, RBM3, BMP4, PAFAH1B3, NMU, SLC15A2, SAMSN1, LAGE3, TMEM38B, H1-10, PCNA, COLEC12, DHCR7, ASH2L, GCA, NREP, SLC4A1, ALCAM, APOC1,
MMP12, NHERF1, SCD, DIRAS3, FCGBP, TMEM47, PRMT1, SNCA, SIVA1, UQCRC1, CD86, SV2A, CEACAM5, CYBRD1, DNASE1L3, PIP5K1B, TRMT5, SLC22A4, MNDA, CD302, PBX1, ETFB, MGAM, NUDT21, CNOT8,
GATD3, OIP5, CDC42, HSD11B2, EFEMP2, BLVRB, BPI, PKM, DDX11, TMT1A, CRIP2, CYBB, C1QBP, DACH1, CEMIP, ALDH3A2, HSD17B8, RGS10, SUMO3, SET, PRIM1, COPS4, GSTO1, EAPP, LEPR,
PXMP2, TSPAN7, IVNS1ABP, GNAI2, SRP72, HADHA, RNASEH2A, ASB13, AHSP, CADPS2, HMBS, PLK1, DLD, ID3, FECH, LAMP3, NTS, POLR2G, B3GNT2, CLIC5, PSME1, FPR1, PITX1, CCNB2, ADCY3,
SELL, ELANE, MAGT1, GEMIN2, VIPR1, ICAM3, GUCY2C, ITGB2, TSPAN6, DDAH2, NTRK2, EAF2, FIBP, ADH5, CRK, ZDHHC4, MRPS18B, LCN2, CLEC7A, TXNL1, TPGS2, GSTP1, VBP1, HIKESHI, PPA2,
C1orf54, HAUS4, TXNL4A, FAR2, PCGF2, H2AC25, GATM, MYCL, YWHAE, PCYOX1L, FABP7, GMDS, TAL1, SLC47A1, IFT46, FBLN5, DHRS9, BBOX1, EMP2, RBBP4, SMARCD2, CLEC11A, IL10RB, ADI1, IGFBP5

Decreased expression (250):
XIC, IFI27, ISG15, MX1, STK26, KRT14, PLK2, PARP12, AMIGO2, KANK1, IFIT1, HSPA1A, PEG10, WASHC4, IFI44L, IGF2BP3, IFI16, NOTCH2NLA, NEAT1, TGFBI, CCL20, TNFRSF10B, TFPI2, CDKN1A, SCGB2A2,
ENAH, LYN, EFR3A, GNAS, IGF2R, SLC2A6, INPP4B, HSPB8, PLA1A, TRIO, TNFSF10, SPON2, STAT1, ASS1, PLAAT3, IFIT3, CXCL10, FNDC3B, DNAJB2, TIPARP, APOD, MMP1, TRIM22, HMOX1, ZC3H11A,
GLS, DNAJA3, DPP4, AZGP1, MCAM, RSAD2, GNG11, FMOD, RIGI, PUM3, IFI6, NPC1, COL15A1, SCGB1D2, MBL2, ZNF638, OSBPL10, YBX3, CAPN3, DYNC1LI2, CAV1, EIF5B, CAPN2, BCHE, PRRC2C,
COL4A5, OSR2, JAK1, SNAI2, PLEKHA5, S100A10, OAS3, ARHGEF7, CAVIN3, CTSK, TPP2, GATA6, S100A11, MT1E, PNISR, IRF9, SMC1A, SCAF4, ZC3HAV1, TPD52, PDZK1IP1, IL32, IFI44, ZRSR2, ALB,
ITSN2, IKBKE, PNN, OFD1, TIMM22, KDM6A, TAP1, NBPF10, SFRP1, MYC, DUSP5, RFX5, CTSA, VLDLR, TENT5A, CTSL, TXNIP, SPINK1, SCUBE2, PIEZO2, YTHDC2, CXCL11, ALDH7A1, HIP1R, TRIB3,
SAMD4A, BTG2, SLC35D1, TXNRD1, PLOD2, LGR5, FKBP11, LAMC2, CAPRIN2, GOLGA4, AGAP1, SSX1, ANKRD11, OAS1, VAMP1, TAOK3, SRSF11, GADD45A, SDCBP, SENP6, DNAJC2, STK39, LUC7L3, TNFRSF12A, MAN2A1,
MIA, CARD10, PLPP2, AHNAK, ENTPD4, IL6, SQSTM1, COL16A1, XAF1, NIBAN1, ADAR, CLCN7, REV3L, MCM2, APOB, USP47, PKD1P1, PHIP, OGT, COL2A1, FIS1, USP9X, PSMD4, TUFT1, PMEL,
AMDHD2, TES, CDK17, NAV2, RBPMS, HSPA6, EGR1, SLC38A1, CHAC1, REG3A, TGFBR3, MX2, STAT6, SGK1, CDC16, MBNL2, PLOD3, TTC39A, GLA, ITGAV, PTP4A3, OAS2, KLRK1, GOLGA8A, BST2,
AP3D1, KLC1, HMGN3, NOP2, PSME4, DNMBP, MET, PLXND1, BBX, SCPEP1, SPIB, ABL1, MITF, MAP4K4, WASL, NKTR, ESR1, ENPP1, KRT17, KLK5, CCL8, DDX3X, TUT7, CEMIP2, GBA1LP,
GBP2, ZHX2, RRAGC, ISG20, PANX1, ADRB2, NPIPA1, EPB41L3, NRIP1, SP110, MYO1B, OAT, IFIH1, MYH9, CXCL2, USP32P2, LGALS8, TTC17, CEBPB, SUGP2, OASL, MYOF, AKAP8L, CD55, FADS3
